MCF7_SNS-314 Mesylate_10nM_24h
Homo sapiens, Harmonizome dataset Sci-Plex Drug Perturbation Signatures

SNS-314 Mesylate 10nM perturbation in MCF7 cell line at 24h timepoint (Sci-Plex)

Set type: drug perturbation
Association: gene-drug perturbation associations by differential expression of gene following drug perturbation
Measurement: gene expression by RNA-seq

Increased expression (500):
MDM2, SYTL2, TANC2, DSPP, INPP4B, GREB1, PPM1D, PTPRK, SEMA3C, IFI6, TFF1, IGF1R, SEPTIN9, ZMYND8, RPL12, NEBL, ANK3, ASCC3, FUT8, CDPF1, TRPS1, REV3L, IMMP2L, CASK, EXOC4,
PRICKLE2, ADNP, CALCR, SLC7A2, PABPC1, SMAD3, PTPRG, RPS6, UBE2H, SMIM14, TMEM164, NSD1, H3-3B, RPS8, MED13, TSC22D2, KIAA1217, APPBP2, ABAT, NRIP1, MALRD1, TTC3, SYT1, MBTPS1, MPP2,
ARL15, MED13L, DNMBP, NCOA3, UBR5, FGF13, AGAP1, CSDE1, APBB2, LMBR1, SLTM, IGSF1, PKN2, GALNT10, ARPC2, NFIB, RPS2, AMBRA1, EVL, TOM1L2, MRPL13, GSE1, MACC1, CDC42BPA, PDLIM5,
DDB2, TBC1D5, CTSD, GSK3B, SLC12A2, NBEAL1, BRWD1, VPS13B, SLX4IP, ZC3HAV1, DENND1A, MARK3, HSP90AA1, ABI2, PSD3, ADIPOR2, SLC6A14, PRKX, ABCA12, GNGT1, TXNIP, BCL2, BCAS1, N4BP2L2, ACBD6,
SLC39A6, SPNS1, PIK3R1, RUNX1, S100A11, CMBL, TPD52, XIAP, PHF21A, ITPRID2, ARSD, MCC, ZNF217, ABLIM1, RPL30, AREG, TRAPPC9, RGS6, FOXA1, MTSS1, GOLGB1, RPS20, BMP7, DST, TOP2B,
CLTC, LDLRAD4, HELZ, MBNL3, RPL5, NDUFAF6, RPS14, KTN1, ARHGAP12, CST3, EEF2, SYT12, ZNF106, ARID1B, TAB2, DICER1, PPP3CA, MAP3K2, MREG, SFXN1, HIP1, ARFGEF2, RAB7A, MDGA2, ADGRG6,
S100A10, PIK3CB, ATRX, MMAB, RFX7, CUX1, RSF1, SP3, DPH6, SECISBP2L, FAM193A, MAST4, LPCAT1, CCT4, AFF4, WDR43, RPL37A, SPRED2, POLH, MAP3K20, PCNX1, CERS6, BAZ2B, SOS2, HIPK1,
RPS6KA3, TMEM144, ANKRD11, CPT1A, CAMSAP2, NAV2, TANC1, NIPBL, COP1, TAPBP, DSCAM, TNFAIP8, IVD, MED12L, PHACTR2, FOXP1, CAPN8, CNOT4, PALLD, HIPK2, NCKAP5, EHMT1, PRAG1, CATSPERB, HNRNPU,
DENND4C, DDI2, NRAS, NXNL2, XBP1, GPHN, ARID1A, IST1, CNOT1, RPS6KA5, RREB1, RAB21, HACD3, GDF15, ARTN, FOXO1, PKP4, IKBIP, RPS29, LRP10, RAB1A, MYB, SLC4A2, NCEH1, MAML3,
RNF130, REST, DHX57, FRAS1, RPL14, BBX, SUCO, NELFA, RBMS1, CADM1, DCBLD2, TMEM64, KAZN, SMAD5, CBR4, HIPK3, RPS3A, ACTN4, CELF1, EPB41L2, PRDM4, STK38, ILRUN, CALM1, IQANK1,
SPG11, ATXN3, DENND5A, XPR1, CXXC5, GFUS, SQLE, NAA50, RMDN1, FOXO3, STX8, MAP2K5, MIB1, TM7SF3, DEK, CLTB, EEF1A1, TRIM56, FTL, RPL13A, KMT2C, WWC3, MGLL, SEMA3B, RPL18,
EPS8L2, WASHC4, TBC1D4, MAVS, ATXN1, RPS27, ERBB3, CCSER1, LUC7L3, PCLO, YBX3, CLASP2, ITGB5, AKAP9, SCFD1, MINDY2, SGCG, ARHGEF3, CAP1, PARK7, NBAS, RAB31, THADA, APOD, CCDC6,
BCL9L, RPS23, SLC9A8, NFKB1, RARS2, OSBPL9, TPT1, UBE3A, AFF1, PFDN4, DDX17, EIF4G3, IER3, PHF12, COPA, ATP11C, PPFIA1, RARA, PTBP3, NCKAP1, AURKAIP1, USP15, TLK2, NRF1, NFE2L2,
YES1, ST8SIA6, TNRC6B, USP48, SH3BP5, PPFIBP1, NUFIP2, ARHGAP32, ACER2, APTX, EIF4B, TET2, IFI27, TRIM33, EP300, MAGED1, GLCCI1, BMERB1, BMP2K, ULK2, URB1, LCOR, RC3H1, SPECC1, SRPK2,
GORASP2, MYL12B, WDPCP, UTP20, FBXO22, RHOD, KLHDC10, AGPAT3, MON2, RNF115, UBR3, KYNU, SAMD12, PHPT1, IDS, TCF12, CROT, MYO10, VPS13A, FHIT, YY1, DTNB, SET, METAP2, SETX,
INTS14, BRCC3, AOPEP, BRF1, INTS2, ARHGAP24, GBE1, POLR2L, SH3KBP1, TRPC4AP, ACYP2, RNF103-CHMP3, UBE4B, TASOR2, TEAD1, SERF2, WASF2, LURAP1L, EPB41L1, FGF12, ENSA, PGR, EML4, RPL32, CLOCK,
UBE2E1, WASL, LSM14A, PRKAR2A, KIAA1328, SLC39A9, PTPN21, GLRA3, TSC22D1, TJP1, ANKRD50, TP53INP1, MYOF, HECW2, DNAJC13, PDCD6IP, SEC62, SPATS2, SLC4A7, LRRC58, PCYOX1, RPL35, MAP3K13, GFOD2, UBE2E2,
TMEM120B, NLN, RETREG3, ZNF138, ATRN, PTPN18, GALNT11, RPSA, HUWE1, CTDSPL, FEM1B, KMT2A, CMYA5, PAIP2, VPS13C, TEX14, GTF2I, MAN2A1, CRYL1, C6orf62, HMGN1, RPLP1, THBS1, HSP90AB1, HSDL2,
DOCK6, NCOA4, MYO1E, SYTL5, IARS1, CHD8, ATXN7, BCLAF3, ITM2B, LHFPL2, POMT2, ASTN2, MICU2, IQSEC2, EIF2AK4, COMMD10, ZCCHC10, NEK7, RPL19, DPY19L4, GLB1, PPP1R10, HS2ST1, PERP, FBXL17,
RPL37, ZCCHC7, JADE3, SESN2, ECE1, RABGAP1L, SESN1, XRRA1, MACROH2A1, THEM4, IFT88, CLSTN2, PBX1, PAPSS2, CRK, EIF4EBP2, KANSL1L, PAPOLA, ANKRD13D, PDE4D, ATP6V1C1, PSME4, HSCB, COL12A1, PIGU

Decreased expression (500):
BRIP1, BCAS3, WWOX, LARGE1, KRT18, IGFBP5, GATA3, HSPB1, GFRA1, GPRC5A, SLC24A3, MKI67, PKM, ATAD2, TPM4, GRHL2, ADAMTS19, PARD6B, VMP1, LLGL2, TBC1D9, NR2F2, TNRC18, RTN3, KRT8,
PRR11, NRCAM, CNKSR3, ESR1, BSG, EMP2, CLIC4, ERBB4, FLNA, SCD, PMEPA1, PRKDC, CYRIB, ASPM, PITPNC1, ATXN2, ARID4B, DHDDS, GAPDH, SMC4, RNF216, LDLR, SACK1B, SKA2, PACS1,
TOP6BL, SLC1A5, RFWD3, CTNND2, ADCY1, DOCK1, PARD3, MACROD2, PLEC, PRRC2B, POTEF, RPS6KB1, TMTC2, COX6C, ENO1, FZR1, CAPZB, RMND1, LUC7L, NRG3, KPNA2, ADCY9, TUBD1, RAD9A, COA1,
STARD13, FAF1, ABCC5, RPRD2, LMNA, TENM3, PAFAH1B1, PPM1G, CLDN3, SYNE2, DNM2, CD9, SIN3A, SHANK2, HM13, IQGAP1, PPP1R13B, ANKS1B, TUBA1B, TPX2, VPS72, DHCR7, LOC112694756, TPD52L1, FLNB,
CHCHD3, CAPNS1, NHSL1, THEM6, SVIL, NCOR2, LRP1B, PCBP2, PPP1R12A, NCAPD2, PSMB1, SLC25A25, SYNGR2, TCERG1, ZFAND3, MTCL2, RBM39, KIAA1958, PCDH7, DCDC2, UGDH, VDAC2, RPL8, TRIM37, PBX3,
RHOBTB3, GLG1, ARHGAP35, SUPT16H, ACACA, TMSB10, GLYR1, CBX1, MIS18BP1, TCF7L2, CELSR2, RPS28, C1orf21, FAM168B, SFTPA2, TPD52L2, SLC25A1, CUEDC1, B4GALT1, RIPK1, ITPKC, SFXN2, MYADM, ARHGDIA, CCT7,
CLIC1, P4HB, UBB, KIAA1671, SETD5, IDH2, NUP160, UGGT1, MTOR, TPR, PIP5K1A, SAPCD2, DNASE1, MBNL1, MTDH, FANCI, ODF2, ARRB1, RGS3, ACLY, FCHSD2, POLR2A, UBE2M, PUS7, PNISR,
HSP90B1, SYNJ2BP, SUMF2, TTF2, MIDEAS, TCF25, USP34, FDPS, ATRAID, KDM3B, MASTL, ERBIN, UBE2D3, TAF4, PLXDC2, MECOM, BRCA2, PPCDC, RBFOX2, EZR, TPM3, EEF2K, WDHD1, NCOA2, CELSR1,
AVL9, VPS35, GTF2IRD1, NCOA6, LRIG1, SMCHD1, TOP2A, CIP2A, SNX8, CBX5, PRKAR1B, FAM13B, TRIM28, NUP153, FTO, DDX42, ANLN, CLDN7, HSPA5, STRBP, FKBP4, PDE7A, KDM2B, RPS25, PHLPP2,
DYNC1H1, PSMD2, PRPF3, SRRM2, ITGB1, RBL1, TUBB, BRCA1, PRKCI, DNAJC1, NOS1AP, PLEKHA6, TGFB2, AZIN1, HS6ST3, PHYKPL, GCN1, HLCS, SETD1B, SNRPD2, ASH1L, CBFA2T2, CMIP, CCT2, UBA2,
AKAP13, CCDC57, PPP6R3, ZFHX3, SAP30BP, CC2D1A, BICDL2, QKI, ASAP2, SPDEF, USP25, HEATR5B, SRGAP2, HMMR, INSIG1, ELAPOR1, MKLN1, BCAS2, AP2M1, PPP2R5E, GINM1, ZZZ3, ITGAV, TBL1X, RPL36A,
FDFT1, ATP6V0E1, HS3ST3A1, TLE1, LNPEP, MPG, PTPN1, ECPAS, NQO1, SRMS, KIF20B, PPP4R2, FANCA, POGZ, SINHCAF, TPBG, PPP6R2, PER2, ZNF367, LNX2, SIK3, MZT2B, RPL3, NCOR1, BICDL1,
CCDC88C, NUDC, CAB39, PDSS1, GATAD2A, ETF1, DGKH, PARP1, CPAP, SSR2, KIF4A, RBBP7, MYO9B, DAG1, ERC1, RABEP1, EEF1A2, KIF23, CHFR, LIN54, TTC19, ZNF292, OCIAD1, ABCB9, SLC35B1,
CHD1L, PPP1R21, ZFR, PTGES3, HERC4, ATP2C2, PLXND1, SCUBE2, QPCTL, FAF2, PPP1CA, MROH1, AHI1, CNIH1, MYO5B, IGSF3, DNAJC9, SRPK1, CYBA, UPF2, FIGN, XRCC6, DLGAP5, MBTD1, CPLANE1,
STX5, DDX6, BLTP2, FAU, LYPD6B, CCDC124, RPRD1A, NINL, RPL7A, HNRNPA2B1, CLIP1, TFRC, TUBB4B, ZNF652, MYL6, CENPF, SF3B5, MPHOSPH9, GPC6, DIAPH3, MFSD11, MCU, AACS, GALNT6, PUM1,
ATP2B4, HPCAL1, M6PR, TMPO, ZNRF3, ESCO1, GMDS, H4C3, ZNRF2, SF3B1, MCM3AP, RAI1, PDLIM7, STK4, ZNF331, RDH11, TMEM260, UBE2R2, SMARCC2, TBCA, RNF138, RALY, TOPBP1, ISOC1, HNRNPH1,
CD63, PTPN3, RC3H2, TOGARAM1, TNKS, FOXK1, ARCN1, DYNC2I2, MCM6, SPIDR, RNF41, CLDN4, MICU1, OGT, HOOK2, PDS5A, SYCP2, USP3, RCC1, FERMT2, ITPK1, CHEK2, SF3B3, TMED10, POLK,
HID1, SYTL4, G3BP1, PRDX5, GPATCH8, RASA2, NAP1L4, STARD10, PI4KA, SMC1A, ARL6IP1, ASCC2, PTBP2, MAN2C1, CDC42EP4, FUS, RNF19A, CGGBP1, ALCAM, POLA1, MTMR3, PRRT3, SLF2, SH3GL1, EGFL7,
PPRC1, MXD1, PCGF6, ALG3, LCORL, PRPF6, ATP5MC2, FASN, SUCLG2, FAM168A, XRCC2, POLE, TCF20, CASTOR2, SENP5, MAP4K3, UQCRC1, LMX1B, RBM6, USP22, AGPAT2, PLPPR2, JPT1, DPEP2, SREBF2,
PRKCSH, PPP1R7, BCAS4, ATP8B1, GPSM2, YWHAZ, LRPPRC, RAPGEFL1, CMC2, MLXIP, UCHL5, KIF18B, KIF13A, TTC1, NASP, ALDH18A1, TBC1D9B, NSD2, DCP1A, EIF5AL1, NTN1, EPS15L1, NPTN, ADPGK, GNB2
